Organism: Homo sapiens
Source: Enrichr library LINCS L1000 Chem Pert
Set type: genes differentially expressed after treatment with a drug or compound
Resource: https://clue.io/

Up-regulated or higher (56):
ACHE ADRA1A AHNAK AKR1A1 ALDH3B1 AMT AMZ2 AQP9 ARHGAP12 ARHGAP33 ARID4B CAPZA2 CCND2 CCND3 CD36 CDC40 CIZ1 CLTA CNDP2 CTRB2 DHRS12 DTNA EI24 FBLN2 GNL3L
H2AZ2 HAVCR1 HEBP1 HLTF INE1 IREB2 ITM2B KAT7 KHDRBS3 KLF9 LOC100170939 LOXL1 LSM14A MYCBP NCAM1 NR4A2 NRXN2 PCSK2 PLXNB2 PNKP PRKX PRR5 PRY PXN RB1
RBMX RPAP1 SLC11A2 SNHG20 SNX13 TM4SF1

Down-regulated or lower (77):
- ASGR2 (asialoglycoprotein receptor 2)
- ANK1 (ankyrin 1)
- PUM2 (pumilio RNA binding family member 2)
- LBP (lipopolysaccharide binding protein)
- APOC4 (apolipoprotein C4)
- IFT81 (intraflagellar transport 81)
- BCAP29 (B cell receptor associated protein 29)
- GP2 (glycoprotein 2)
- APMAP (adipocyte plasma membrane associated protein)
- CREB1 (cAMP responsive element binding protein 1)
- CEP83 (centrosomal protein 83)
- AGPAT1 (1-acylglycerol-3-phosphate O-acyltransferase 1)
- IARS2 (isoleucyl-tRNA synthetase 2, mitochondrial)
- BAD (BCL2 associated agonist of cell death)
- CDC14B (cell division cycle 14B)
- SKIC2 (SKI2 subunit of superkiller complex)
- GPC1 (glypican 1)
- CDV3 (CDV3 homolog)
- HLA-DRA (major histocompatibility complex, class II, DR alpha)
- C6orf62 (chromosome 6 open reading frame 62)
- CACNB1 (calcium voltage-gated channel auxiliary subunit beta 1)
- BNIP3 (BCL2 interacting protein 3)
- CASP1 (caspase 1)
- PLXND1 (plexin D1)
- HPCAL4 (hippocalcin like 4)
- H2AC11 (H2A clustered histone 11)
- EGR1 (early growth response 1)
- AGPAT4 (1-acylglycerol-3-phosphate O-acyltransferase 4)
- DPT (dermatopontin)
- ATP5PO (ATP synthase peripheral stalk subunit OSCP)
- CEP85 (centrosomal protein 85)
- ARMCX6 (armadillo repeat containing X-linked 6)
- COPS7B (COP9 signalosome subunit 7B)
- FGA (fibrinogen alpha chain)
- CFLAR (CASP8 and FADD like apoptosis regulator)
- COG2 (component of oligomeric golgi complex 2)
- DIAPH2-AS1 (DIAPH2 antisense RNA 1)
- RFX5 (regulatory factor X5)
- CASP2 (caspase 2)
- ERG (ETS transcription factor ERG)
- PPP1R17 (protein phosphatase 1 regulatory subunit 17)
- HHLA1 (HHLA1 neighbor of OC90)
- DNAJC4 (DnaJ heat shock protein family (Hsp40) member C4)
- ADAMTS9 (ADAM metallopeptidase with thrombospondin type 1 motif 9)
- ALOX5AP (arachidonate 5-lipoxygenase activating protein)
- ARHGEF18 (Rho/Rac guanine nucleotide exchange factor 18)
- HADHB (hydroxyacyl-CoA dehydrogenase trifunctional multienzyme complex subunit beta)
- CHD7 (chromodomain helicase DNA binding protein 7)
- BEX4 (brain expressed X-linked 4)
- DAPK2 (death associated protein kinase 2)
- CHMP4A (charged multivesicular body protein 4A)
- ADAMTS8 (ADAM metallopeptidase with thrombospondin type 1 motif 8)
- ADI1 (acireductone dioxygenase 1)
- STAT1 (signal transducer and activator of transcription 1)
- CSTF1 (cleavage stimulation factor subunit 1)
- ARHGAP25 (Rho GTPase activating protein 25)
- CPNE3 (copine 3)
- DGKD (diacylglycerol kinase delta)
- C11orf71 (chromosome 11 open reading frame 71)
- AP1S1 (adaptor related protein complex 1 subunit sigma 1)
- COPS8 (COP9 signalosome subunit 8)
- ASAP3 (ArfGAP with SH3 domain, ankyrin repeat and PH domain 3)
- ACTB (actin beta)
- FXYD5 (FXYD domain containing ion transport regulator 5)
- NRTN (neurturin)
- TMEM230 (transmembrane protein 230)
- DOCK6 (dedicator of cytokinesis 6)
- ANK2 (ankyrin 2)
- NUMA1 (nuclear mitotic apparatus protein 1)
- HOOK1 (hook microtubule tethering protein 1)
- BCAT2 (branched chain amino acid transaminase 2)
- FOXG1 (forkhead box G1)
- NRSN2 (neurensin 2)
- FUBP1 (far upstream element binding protein 1)
- ADRB2 (adrenoceptor beta 2)
- SGCB (sarcoglycan beta)
- GHRHR (growth hormone releasing hormone receptor)

Gene list: CPC018 ASC 24H-BRD-K23644387-10.0
